# LJP005 MCF7 24H-nilotinib-10

Organism: Homo sapiens
Source: Enrichr library LINCS L1000 Chem Pert
Set type: genes differentially expressed after treatment with a drug or compound
Resource: https://clue.io/

Up-regulated or higher (25):
- IGFBP2 (insulin like growth factor binding protein 2)
- RARRES1 (retinoic acid receptor responder 1)
- KLHL24 (kelch like family member 24)
- DDIT4 (DNA damage inducible transcript 4)
- BEX3 (brain expressed X-linked 3)
- REG1A (regenerating family member 1 alpha)
- NUPR1 (nuclear protein 1, transcriptional regulator)
- KRT7 (keratin 7)
- MFAP5 (microfibril associated protein 5)
- THY1 (Thy-1 cell surface antigen)
- PPL (periplakin)
- PAN2 (poly(A) specific ribonuclease subunit PAN2)
- ASNS (asparagine synthetase (glutamine-hydrolyzing))
- TMEM45A (transmembrane protein 45A)
- CD55 (CD55 molecule (Cromer blood group))
- NEAT1 (nuclear paraspeckle assembly transcript 1)
- MXRA5 (matrix remodeling associated 5)
- PLAAT3 (phospholipase A and acyltransferase 3)
- H1-0 (H1.0 linker histone)
- UBE2L6 (ubiquitin conjugating enzyme E2 L6)
- SRSF11 (serine and arginine rich splicing factor 11)
- PHGDH (phosphoglycerate dehydrogenase)
- TNFRSF21 (TNF receptor superfamily member 21)
- TRIM2 (tripartite motif containing 2)
- TCF7L2 (transcription factor 7 like 2)

Down-regulated or lower (18):
- CX3CR1 (C-X3-C motif chemokine receptor 1)
- DMD (dystrophin)
- ESR1 (estrogen receptor 1)
- FAS (Fas cell surface death receptor)
- FGFR3 (fibroblast growth factor receptor 3)
- FLRT2 (fibronectin leucine rich transmembrane protein 2)
- IL6 (interleukin 6)
- ITM2A (integral membrane protein 2A)
- MYLK (myosin light chain kinase)
- NEFH (neurofilament heavy chain)
- PDZK1 (PDZ domain containing 1)
- RAC2 (Rac family small GTPase 2)
- SLC14A1 (solute carrier family 14 member 1 (Kidd blood group))
- SLC39A6 (solute carrier family 39 member 6)
- SNAP25 (synaptosome associated protein 25)
- STAT3 (signal transducer and activator of transcription 3)
- TFPI2 (tissue factor pathway inhibitor 2)
- ZKSCAN1 (zinc finger with KRAB and SCAN domains 1)
